EPHB2 knockdown 96h PC3
Homo sapiens, Enrichr library L1000 Kinase and GPCR Perturbations

Set type: genes differentially expressed after knockdown, knockout, mutation or overexpression of the named gene
Resource: https://clue.io/

Up-regulated or higher (300):
ABCA2, ABI3BP, ACKR5, ADAM11, ADAMTS7, ADGRF1, ADRB1, AGTPBP1, AK4, ALDH8A1, AMN, ANKRD11, AP3M2, AP4S1, APBA3, ARHGEF38, ASB4, AVP, B3GALT5, BMP3, BRSK2, BSDC1, BTBD2, C1orf116, C1QL1,
C22orf31, CALD1, CAMK1G, CAMKK2, CAPN10, CASKIN2, CBFA2T2, CBLB, CCDC144A, CCDC70, CCDC87, CCNG2, CD47, CD7, CDK16, CDKN1A, CDKN2B, CDKN2D, CEP250, CHAT, COL4A3, COQ7, CPLX2, CREBBP, CRHR1,
CRHR2, CRYZL1, CSNK1D, CST8, CTBS, CTNND1, CYP21A2, CYP4F11, CYP4F2, DCHS2, DDIT4, DENND6B, DGKG, DKFZP434A062, DLG1, DLGAP2, DLX2, DNMT3L, DTX2P1-UPK3BP1-PMS2P11, DTX3, DYM, ECHDC3, EDN3, EFNA5, EPN2,
ERICH1, EXOC7, EXTL1, FAM13A, FAM153A, FAM174B, FASTKD5, FKBP6, FLCN, FLII, FOXB1, FOXE1, FSCN2, FSD1, FSTL4, GABRB3, GABRQ, GCKR, GCNT1, GDPD2, GFI1, GFRA2, GJA3, GOLGB1, GPR4,
GPR68, GPX1, GRIN1, GSDMD, GTPBP1, GTPBP2, H2BC5, H3C12, HAND2, HCFC1R1, HCG4, HHIPL2, HMGCS1, HOXB8, HOXD10, HRH3, HS6ST1, HSD17B6, HSD17B7, HTR3B, IDUA, IFNW1, IFRD1, IGKC, IGKV1-5,
IL22, IL36G, INHA, INO80B, IQSEC2, IRF3, IRX4, JAK3, JAKMIP2, JUNB, KATNIP, KCNC1, KCNJ5, KCNQ4, KDM4B, KDM8, KHDC4, KIAA1614, KISS1, KLF17P1, KPNB1, KRIT1, KRT4, KSR1, LARP7,
LHX2, LILRB5, LIN37, LINC00474, LINC01711, LMF2, LOC100130741, LOC100272228, LOC647070, LOC729164, LRRFIP1, LUZP4, MAEA, MAP1S, MAP2K4, MAP2K7, MAP4, MAST2, MBTPS1, MCM3AP, MEAK7, MGAT3, MINK1, MLLT3, MRPL2,
MSH4, MTHFR, MUC8, MVP, MYBPC3, MYD88, MYL12B, MZF1, NAMPT, NAT8, NDUFS8, NEU2, NFATC4, NFYC, NPFFR1, NRDC, NXF2, OPRPN, OXT, P2RX6, PACC1, PAX7, PCDHGA8, PCDHGC3, PDE6A,
PDGFA, PDIA3, PGLYRP1, PHF3, PHF7, PHLDA3, PIGZ, PINK1, PLA2G2E, PLA2G2F, PLAAT2, PLCB2, PLCH2, POR, POU2F2, PPIL6, PPP1CA, PTPRR, PUM1, QRSL1, RAB11B, RABEP2, RGS6, RGS7, RMC1,
RNF114, RNF24, ROM1, RPLP2, RSPH6A, SCAF11, SCAMP4, SCNN1B, SCO2, SCRT1, SHMT1, SLC12A4, SLC13A4, SLC19A4P, SLC52A2, SLC5A2, SLC6A20, SLC7A2, SMARCA5, SMCP, SMR3B, SNAPC2, SNCB, SOCS2, SPG11,
SQSTM1, STC1, STK17A, STK38, SUSD6, TAF6L, TCP10L, TFF2, TLE5, TM4SF5, TMEM59L, TMEM87A, TMEM94, TNFRSF14, TNK2, TNNI3K, TP53TG5, TP73, TRAF3IP2, TRANK1, TRAPPC10, TRIM31, TSPAN31, TTC22, TTPAL,
TUBB4A, TXNRD1, TYMP, UBE4B, UNKL, UQCRH, UTF1, UTY, VAMP5, VEGFA, VGLL1, VPS53, WASHC4, WDR45, WDTC1, XAB2, ZC3H3, ZFYVE21, ZIM2, ZNF117, ZNF343, ZNF391, ZNF76, ZNRF4, ZZEF1

Down-regulated or lower (300):
ABCG4, ACAP2, ADA2, ADARB1, ADCY10, ADPGK, ADSL, AGO1, ALOX5, AMBRA1, AMELY, ANAPC13, ANKRD26, ANP32CP, ANXA3, ARMC8, ASCL2, ATG7, ATP2A2, ATP5MC3, ATP8A2, B4GALT4, BCAS3, BLOC1S1, BTN1A1,
C12orf43, CAD, CALM2, CALML4, CASP8, CCDC22, CDC14A, CDC25C, CDCA3, CELA3A, CENPS, CFB, CHAF1A, CHRD, CLEC11A, CLEC4E, CLNS1A, CMC2, CNGB3, CNTLN, COG2, COL1A1, COPS5, COPS7B, CPED1,
CRADD, CRELD2, CUL4A, CXXC4, CYP20A1, CYP2R1, CYREN, DCTN5, DGKE, DNAJC8, DUS2, E2F1, EDN1, EEF1A1, EIF1AY, EIF5B, ELK4, ELP3, ENOPH1, EPB41L2, EPB41L5, EXOSC2, FABP2, FABP4, FAF1,
FANCA, FANCI, FASTKD2, FBXO22, FBXO42, FBXO5, FHL2, FLT3LG, FOXL1, FUT4, FXN, G3BP2, GAB1, GCFC2, GEMIN2, GGA2, GPR107, GRB14, GRTP1, GYG1, H2BC17, HEMK2, HMGB1, HNF1A, HPSE2,
HRC, HSPB7, IFNA5, IFNAR1, INVS, IPO9, IQCC, ISG20L2, KAZALD1, KCNN3, KIF22, LANCL1, LBR, LCAT, LINC00837, LINS1, LOC100127886, LOC100128640, LOC100131510, LOC100506469, LOC100507619, LRRC59, LRRN2, LSM2, LYN,
MANBA, MAP3K14, MAPKAPK5-AS1, MCF2L2, MCFD2, MED9, METTL17, MGC4859, MLH1, MORC1, MOS, MRPL3, MRPS12, MRPS14, MRTO4, MSL1, MTMR7, MTRR, MYBL1, MYL9, MYO1A, NAA35, NCKIPSD, NCLN, NEDD8,
NKIRAS2, NMBR, NME1, NRAS, NRF1, NSMCE4A, NSUN7, NUDT21, NUP85, ORC2, P2RX4, P2RY10, PA2G4, PIGC, PISD, PIWIL2, PLEKHA8P1, PLGRKT, PMF1, POLR2C, POLR2K, PPIA, PPM1G, PPP1R2C, PPP1R8,
PPP2R5A, PRKAG2, PRKCA, PRSS1, PTPN9, PVT1, RAD51D, RANBP1, RBBP5, RBM15B, RCAN3, RCE1, REPIN1, RFC4, RFC5, RIF1, RND2, RNF8, RPA2, RPL10A, RPL12, RPL23A, RPL27, RPL30, RPL39,
RPL41, RPL7A, RPL9, RPLP0, RPS10, RPS12, RPS18, RPS2, RPS23, RPS24, RPS27, RPS29, RPS3A, RPS6, RPS6KB2, RPSA, RRH, RRP15, SCLY, SCN5A, SCTR, SECISBP2, SENP6, SERPINB9, SETD3,
SF3A3, SH3TC2, SHLD2, SLC25A1, SLC25A31, SLC2A2, SLC35B1, SLC5A5, SLC6A12, SMAD4, SMARCA4, SMC2, SNRNP200, SNUPN, SOX11, SOX4, SP100, SPAM1, SPO11, SRRD, ST8SIA2, STIL, STK16, STRA6, SUV39H1,
SYCE1L, SYNJ2BP, TAS2R16, TAS2R7, TAS2R8, TEDC2, TGFBRAP1, THAP11, THUMPD2, TIMM17A, TIMM8A, TIPIN, TLE4, TLR6, TMEM97, TRIP12, TRMT61A, TRMU, TROAP, TRPC6, TSBP1, TSN, TSR1, TTK, TUBA1B,
TWNK, TXNRD2, TYW1, UBASH3A, UBE3A, UBE3C, UBR5, UBR7, UFC1, UPF3A, USP49, VPS54, WDCP, WDR12, WRAP73, YOD1, ZDHHC6, ZNF202, ZNF214, ZNF232, ZNF263, ZNF3, ZNF550, ZNF668, ZW10
